Organism: Homo sapiens
Source: Enrichr library LINCS L1000 Chem Pert
Set type: genes differentially expressed after treatment with a drug or compound
Resource: https://clue.io/

Up-regulated or higher (18):
- ACAD8 (acyl-CoA dehydrogenase family member 8)
- ARID4B (AT-rich interaction domain 4B)
- HUNK (hormonally up-regulated Neu-associated kinase)
- HUS1 (HUS1 checkpoint clamp component)
- IL13RA1 (interleukin 13 receptor subunit alpha 1)
- KCNK15 (potassium two pore domain channel subfamily K member 15)
- KCNK7 (potassium two pore domain channel subfamily K member 7)
- KCNMA1 (potassium calcium-activated channel subfamily M alpha 1)
- MAP2K2 (mitogen-activated protein kinase kinase 2)
- MEIS3P1 (Meis homeobox 3 pseudogene 1)
- MT1G (metallothionein 1G)
- MTMR7 (myotubularin related protein 7)
- NBR1 (NBR1 autophagy cargo receptor)
- NCR3 (natural cytotoxicity triggering receptor 3)
- NPR1 (natriuretic peptide receptor 1)
- PRPF18 (pre-mRNA processing factor 18)
- TAPBPL (TAP binding protein like)
- ZNF329 (zinc finger protein 329)

Down-regulated or lower (10):
CCL18, IFNA2, CDK16, ARHGAP35, BCLAF1, AMZ2, ADRB3, ACTL7A, DICER1, CLDN7

Gene list: CPC020 HT29 6H-dibenzyline-10.0
